Organism: Homo sapiens
Source: Harmonizome dataset Tahoe Therapeutics Tahoe 100M Perturbation Atlas
Set type: drug perturbation
Association: gene-drug perturbation associations by differential expression of gene following drug perturbation
Measurement: gene expression by RNA-seq

Increased expression (100):
- INTS6 (integrator complex subunit 6)
- HSP90B1 (heat shock protein 90 beta family member 1)
- NPM1 (nucleophosmin 1)
- CRIM1 (cysteine rich transmembrane BMP regulator 1)
- SEMA4A (semaphorin 4A)
- HIVEP2 (HIVEP zinc finger 2)
- HNRNPH1 (heterogeneous nuclear ribonucleoprotein H1)
- NFE2L2 (NFE2 like bZIP transcription factor 2)
- HSPA5 (heat shock protein family A (Hsp70) member 5)
- ERO1B (endoplasmic reticulum oxidoreductase 1 beta)
- BZW1 (basic leucine zipper and W2 domains 1)
- RPH3AL (rabphilin 3A like (without C2 domains))
- KDM3A (lysine demethylase 3A)
- ZSWIM6 (zinc finger SWIM-type containing 6)
- ATF6 (activating transcription factor 6)
- TMED2 (transmembrane p24 trafficking protein 2)
- CALM2 (calmodulin 2)
- LRRC23 (leucine rich repeat containing 23)
- EIF3A (eukaryotic translation initiation factor 3 subunit A)
- PDIA4 (protein disulfide isomerase family A member 4)
- POU2F2 (POU class 2 homeobox 2)
- AHRR (aryl hydrocarbon receptor repressor)
- ANKRD28 (ankyrin repeat domain 28)
- HSPH1 (heat shock protein family H (Hsp110) member 1)
- GPHN (gephyrin)
- TPT1 (tumor protein, translationally-controlled 1)
- AGO2 (argonaute RISC catalytic component 2)
- RPL26 (ribosomal protein L26)
- ABLIM1 (actin binding LIM protein 1)
- NPTN (neuroplastin)
- SPTBN1 (spectrin beta, non-erythrocytic 1)
- SMOC1 (SPARC related modular calcium binding 1)
- LHFPL2 (LHFPL tetraspan subfamily member 2)
- TOP1 (DNA topoisomerase I)
- NEDD4L (NEDD4 like E3 ubiquitin protein ligase)
- EFNA5 (ephrin A5)
- YWHAE (tyrosine 3-monooxygenase/tryptophan 5-monooxygenase activation protein epsilon)
- GFPT1 (glutamine--fructose-6-phosphate transaminase 1)
- IPMK (inositol polyphosphate multikinase)
- TMEM263 (transmembrane protein 263)
- LARP1B (La ribonucleoprotein 1B)
- ABTB2 (ankyrin repeat and BTB domain containing 2)
- PPP1R15A (protein phosphatase 1 regulatory subunit 15A)
- HNRNPA2B1 (heterogeneous nuclear ribonucleoprotein A2/B1)
- PALLD (palladin, cytoskeletal associated protein)
- SDC4 (syndecan 4)
- FAM193B (family with sequence similarity 193 member B)
- TMF1 (TATA element modulatory factor 1)
- TBCA (tubulin folding cofactor A)
- LCORL (ligand dependent nuclear receptor corepressor like)
- UBE2O (ubiquitin conjugating enzyme E2 O)
- UAP1 (UDP-N-acetylglucosamine pyrophosphorylase 1)
- DNAJA1 (DnaJ heat shock protein family (Hsp40) member A1)
- RIPK1 (receptor interacting serine/threonine kinase 1)
- FAM107B (family with sequence similarity 107 member B)
- FAT1 (FAT atypical cadherin 1)
- GFPT2 (glutamine--fructose-6-phosphate transaminase 2)
- SRP72 (signal recognition particle 72)
- G3BP2 (G3BP stress granule assembly factor 2)
- DGKI (diacylglycerol kinase iota)
- ACSL4 (acyl-CoA synthetase long chain family member 4)
- CPEB2 (cytoplasmic polyadenylation element binding protein 2)
- PRRC2C (proline rich coiled-coil 2C)
- BAZ1A (bromodomain adjacent to zinc finger domain 1A)
- PTPRM (protein tyrosine phosphatase receptor type M)
- DSCAM (DS cell adhesion molecule)
- IFRD1 (interferon related developmental regulator 1)
- EMP1 (epithelial membrane protein 1)
- TSLIG3A (tRNA splicing ligase complex subunit 3A)
- FMNL2 (formin like 2)
- ELOVL5 (ELOVL fatty acid elongase 5)
- HNRNPH3 (heterogeneous nuclear ribonucleoprotein H3)
- FGF18 (fibroblast growth factor 18)
- ABL1 (ABL proto-oncogene 1, non-receptor tyrosine kinase)
- NRIP1 (nuclear receptor interacting protein 1)
- CCDC138 (coiled-coil domain containing 138)
- PEAK1 (pseudopodium enriched atypical kinase 1)
- GLCCI1 (glucocorticoid induced 1)
- NFE2L1 (NFE2 like bZIP transcription factor 1)
- DSG2 (desmoglein 2)
- H1-0 (H1.0 linker histone)
- EDRF1 (erythroid differentiation regulatory factor 1)
- RPL13A (ribosomal protein L13a)
- PPP3R1 (protein phosphatase 3 regulatory subunit B, alpha)
- PITPNC1 (phosphatidylinositol transfer protein cytoplasmic 1)
- CSPP1 (centrosome and spindle pole associated protein 1)
- RSRP1 (arginine and serine rich protein 1)
- KANK1 (KN motif and ankyrin repeat domains 1)
- PRPF39 (pre-mRNA processing factor 39)
- IGF1R (insulin like growth factor 1 receptor)
- STAT5B (signal transducer and activator of transcription 5B)
- UBXN7 (UBX domain protein 7)
- GOLGA4 (golgin A4)
- HNRNPAB (heterogeneous nuclear ribonucleoprotein A/B)
- NPAS1 (neuronal PAS domain protein 1)
- PPARA (peroxisome proliferator activated receptor alpha)
- PDE7A (phosphodiesterase 7A)
- GPC5 (glypican 5)
- SUPT5H (SPT5 homolog, DSIF elongation factor subunit)
- SF3B1 (splicing factor 3b subunit 1)

Decreased expression (100):
- FN1 (fibronectin 1)
- GAPDH (glyceraldehyde-3-phosphate dehydrogenase)
- NRG1 (neuregulin 1)
- IFI27 (interferon alpha inducible protein 27)
- TMSB10 (thymosin beta 10)
- P4HB (prolyl 4-hydroxylase subunit beta)
- HMGA2 (high mobility group AT-hook 2)
- CYP1B1 (cytochrome P450 family 1 subfamily B member 1)
- PTGS2 (prostaglandin-endoperoxide synthase 2)
- S100A6 (S100 calcium binding protein A6)
- PHLDA1 (pleckstrin homology like domain family A member 1)
- ITGA1 (integrin subunit alpha 1)
- VIM (vimentin)
- TMEM156 (transmembrane protein 156)
- MT2A (metallothionein 2A)
- MAP1B (microtubule associated protein 1B)
- ZC3HAV1 (zinc finger CCCH-type containing, antiviral 1)
- ENO2 (enolase 2)
- VCL (vinculin)
- SYT1 (synaptotagmin 1)
- B2M (beta-2-microglobulin)
- FTL (ferritin light chain)
- ZFP36L1 (ZFP36 like 1 zinc finger CCCH-type)
- HLA-B (major histocompatibility complex, class I, B)
- SFTPA2 (surfactant protein A2)
- TMEM165 (transmembrane protein 165)
- HMGA1 (high mobility group AT-hook 1)
- PKM (pyruvate kinase M1/2)
- NRP1 (neuropilin 1)
- ETV1 (ETS variant transcription factor 1)
- ASPH (aspartate beta-hydroxylase)
- RBPJ (recombination signal binding protein for immunoglobulin kappa J region)
- ABCA1 (ATP binding cassette subfamily A member 1)
- NDRG1 (N-myc downstream regulated 1)
- GLIS3 (GLIS family zinc finger 3)
- PLIN2 (perilipin 2)
- RTN4 (reticulon 4)
- EGR1 (early growth response 1)
- POTEF (POTE ankyrin domain family member F)
- KLHL5 (kelch like family member 5)
- GRB10 (growth factor receptor bound protein 10)
- ERO1A (endoplasmic reticulum oxidoreductase 1 alpha)
- IFI6 (interferon alpha inducible protein 6)
- MRPS6 (mitochondrial ribosomal protein S6)
- DCBLD2 (discoidin, CUB and LCCL domain containing 2)
- TMSB4X (thymosin beta 4 X-linked)
- LMNA (lamin A/C)
- LY6E (lymphocyte antigen 6 family member E)
- TRIO (trio Rho guanine nucleotide exchange factor)
- HLA-A (major histocompatibility complex, class I, A)
- TPI1 (triosephosphate isomerase 1)
- TXNRD1 (thioredoxin reductase 1)
- SLC20A1 (solute carrier family 20 member 1)
- PLEKHA5 (pleckstrin homology domain containing A5)
- LOC112694756 (uncharaterized LOC112694756)
- PTMA (prothymosin alpha)
- ZBTB20 (zinc finger and BTB domain containing 20)
- ZMYND8 (zinc finger MYND-type containing 8)
- CENPF (centromere protein F)
- RBM25 (RNA binding motif protein 25)
- SOX5 (SRY-box transcription factor 5)
- NUCKS1 (nuclear casein kinase and cyclin dependent kinase substrate 1)
- ENO1 (enolase 1)
- MAML2 (mastermind like transcriptional coactivator 2)
- STAT1 (signal transducer and activator of transcription 1)
- CLTC (clathrin heavy chain)
- SFRP1 (secreted frizzled related protein 1)
- SPAG9 (sperm associated antigen 9)
- SOX4 (SRY-box transcription factor 4)
- TPM4 (tropomyosin 4)
- NTN4 (netrin 4)
- LOC102724023 (glutamine amidotransferase class 1 domain containing 3B)
- FNDC3B (fibronectin type III domain containing 3B)
- KCNQ5 (potassium voltage-gated channel subfamily Q member 5)
- KCNMA1 (potassium calcium-activated channel subfamily M alpha 1)
- SCD (stearoyl-CoA desaturase)
- ATP2B4 (ATPase plasma membrane Ca2+ transporting 4)
- RPS21 (ribosomal protein S21)
- RAI14 (retinoic acid induced 14)
- PTBP3 (polypyrimidine tract binding protein 3)
- ITGB5 (integrin subunit beta 5)
- PGK1 (phosphoglycerate kinase 1)
- ITGA2 (integrin subunit alpha 2)
- ACBD3 (acyl-CoA binding domain containing 3)
- PABPC1 (poly(A) binding protein cytoplasmic 1)
- GBE1 (1,4-alpha-glucan branching enzyme 1)
- FOSL1 (FOS like 1, AP-1 transcription factor subunit)
- P4HA1 (prolyl 4-hydroxylase subunit alpha 1)
- VEGFA (vascular endothelial growth factor A)
- TAGLN2 (transgelin 2)
- CD44 (CD44 molecule (IN blood group))
- PCBP2 (poly(rC) binding protein 2)
- OSMR (oncostatin M receptor)
- MAP4K4 (mitogen-activated protein kinase kinase kinase kinase 4)
- YWHAZ (tyrosine 3-monooxygenase/tryptophan 5-monooxygenase activation protein zeta)
- TSC22D1 (TSC22 domain family member 1)
- EIF4A1 (eukaryotic translation initiation factor 4A1)
- HIF1A (hypoxia inducible factor 1 subunit alpha)
- GLUL (glutamate-ammonia ligase)
- NFKBIZ (NFKB inhibitor zeta)

Set: LB-100_SW 900
LB-100 perturbation in SW 900 cell line (Tahoe Therapeutics)
